# LJP009 PC3 24H-CH5424802-10

Organism: Homo sapiens
Source: Enrichr library LINCS L1000 Chem Pert
Set type: genes differentially expressed after treatment with a drug or compound
Resource: https://clue.io/

Up-regulated or higher (47):
ADAMTS5, ALCAM, ARL4C, ATP10B, BCHE, CAST, CAV1, CAV2, CEACAM5, CEACAM6, CNN3, CXCL1, CXCL5, CXCL8, CYP51A1, DPYD, ETV1, GAS1, GNE, GPNMB, GPRC5A, HMOX1, HP, IFI44, ITGA4,
LDHB, LDLR, LPAR1, MELK, MMP12, MMP7, MSMO1, NTRK2, PCDH9, PIP, PPA1, QPCT, RND3, RRAS2, TCIM, TFAP2A, TMC5, TNC, TOX3, TPD52, TPM4, TSPAN8

Down-regulated or lower (26):
AKR7A2 ANPEP ARHGEF4 CA12 COL18A1 ERAP2 FGFR3 FUCA1 HLA-DQA1 IGF1R MFAP4 MGP PDCD4 PDZK1 PLA2G2A PPIC PRDX2 PSMD4 SERPINA1 SERPINB5 SERPINE1 SFRP1 SGSH SLC37A4 TMEM176B
TMT1A
